Organism: Homo sapiens
Source: Harmonizome dataset CM4AI KOLF21J CRISPRi Gene Perturbation Atlas
Set type: gene perturbation
Association: gene-gene perturbation associations by differential expression of gene A following perturbation of gene B
Measurement: gene expression by RNA-seq

Increased expression (577):
GPSM1, CLDN19, TTC31, TMUB1, UBL7, RGL2, TSKU, EFNB3, ERCC1, SYS1, DMAC2L, ERCC6L, LRRC14, SLCO4C1, FDXR, ZNF778, JAM2, TMEM263, ATRIP, TBC1D30, WDR81, PRKCH, PCYT1B, SPC24, MED29,
SEC14L2, ZBTB21, PIGA, TTYH1, VAC14, PPFIBP2, CFAP300, COL4A3, C1S, MGAT3, DRC9, MECOM, MYDGF, SLC35B4, FSD1, NBN, FAM156A, CCDC62, ZBTB48, NUDT8, IFT172, FGF22, PEX16, ZNF45, FRMD8,
BCS1L, C1orf198, KCNJ4, AP1M1, MOCS2, ARFGAP2, ZDHHC8, USP21, TERF2IP, FGD5, CARD10, FMNL1, ZNF747, RASL10B, P3H3, CYB5R1, TGFBR3, C14orf132, RAB9A, PPP1R1C, BICC1, LAMC2, IER5, CYB561D2, SCGB2B2,
KIAA1671, SCO2, THAP3, NANOS1, ENPEP, ADCK1, ZNF283, MEI1, FAM110C, SHE, YY2, C8orf74, PCGF3, TRIM47, PRSS35, CCNE2, FAM229B, EHBP1L1, SERPINF1, KIAA2012, PARP16, LGR5, NAPA, GORASP1, GSTT2,
MAP2K7, IKZF5, ZNF879, JCHAIN, BMP6, TPCN2, CDK15, B3GNT5, STOML1, NT5E, MOGAT1, RGPD1, TJP3, C11orf86, ZNF181, ZNF239, GPR27, SIRT3, SLC5A12, NAGK, DIRAS1, SFXN4, EFNA2, ASB18, HEXIM2,
CA8, ARHGEF19, TOR1A, TOR1B, TMEM74, HAPLN4, C9orf153, USP51, CACNB3, FAM194C, CA9, DTX3L, NXT2, ARPIN, RAB3A, ELF3, HSH2D, ABCC10, APOBEC3C, LPIN3, SLC1A4, SLC2A2, GSG1L, C9orf40, C16orf96,
HS1BP3, IKBIP, MGAT4A, ALX3, TAPBP, USP43, ZSCAN32, AMOT, CCND3, TAF1C, FAM228A, ARAF, ST6GALNAC6, CYB5D1, C11orf71, SCAMP2, KRABD5, ASB2, NBPF11, CAPN5, VPS16, WHRN, METTL25B, IRAG1, CFAP161,
H3C7, H3C12, TMEM272, H4C4, DYNLT5, CCDC194, TEX53, ZNF892, H2BC9, GUCY1B1, LRRC51, AK6, RCAN1, ST6GALNAC4, PDE4A, ACAP1, MINDY3, VIRMA, CAVIN3, DNAAF4, EEF1AKMT1, SELENON, TENT5A, HACL2, STK40,
TLE2, LCA5, IDH3A, LRP1B, ZSWIM8, PRADC1, MFSD2B, POMZP3, TVP23B, ING2, TMEM200A, CDK5, ZFP28, PTPRA, WSCD2, NDRG4, ZNF584, CRYM, TAS2R4, BAD, KBTBD11, PCOLCE, SULT4A1, SLC4A10, ACOT6,
LRFN4, POMC, SGSM1, MUL1, MRPL38, RNF103, GINS3, MGLL, GPR137, PCSK1N, POP4, SOAT1, PDIK1L, PTK2B, TXNRD3, RNF180, ID4, DVL1, SPDYE16, PPIL3, ZNF579, TOMM34, BRSK1, HBQ1, LCTL,
PDE1A, RNF113A, ESR2, LZTS1, C1QTNF3, RASAL1, RNF182, C1orf94, DLL1, DLL3, RAD51C, DAPK2, HSD17B11, DNAH17, OR56A1, ZSCAN9, HHAT, C14orf93, GALK1, PRSS3, MAPKBP1, ESYT3, MRAP, SNURF, CDH12,
ANKRD33B, OTUB2, TAC4, IL20RA, OLFML1, FAM163B, TIGD7, DYNC2LI1, PKD1, GNA11, SMYD5, LY75, LYSMD4, UNC119B, B4GALT2, ZKSCAN3, ELANE, ZNF671, IL1RAP, PICK1, SHOX, OR3A2, GABRE, GBA3, GLYATL1,
NACAD, KRT7, APOM, RNF19A, KLHL27, MRPL49, EID2B, TRMT2A, AXL, PHOSPHO2, TBC1D23, PCDHGA8, ART5, MRGPRF, ZNF213, AMER1, PPFIA4, IGIP, KCTD19, H6PD, CDH24, CKMT2, LHX4, FUOM, SLC22A2,
NLGN3, ZNF605, ZNF112, UPK1B, PTPN18, CAMKK1, MPDU1, SNAP91, ZNF836, TEX22, PDE11A, ALOX12B, ZBTB7C, CHCHD7, VWF, IGF1, SSB, TEX12, AS3MT, P2RX4, ACY1, RBAK, IL15, CTC1, P2RY11,
OSCAR, SPRED3, MUC4, SPATA9, FOXP4, DYNLT3, RNF207, AMT, RIPPLY3, ALDH5A1, NEIL2, GADD45B, TEAD3, SVOP, CHRNA3, C19orf44, KAT2A, POLM, NOS1, CLPSL2, SETD9, SETD6, ZNF568, DCST2, MAP3K5,
GSTO2, MAN2B2, PANO1, HHIPL1, UAP1, SLC8A2, CELSR2, CD38, ABCD3, LYPD6, FBF1, MAFF, ABCD4, ELL3, DHRS2, LRTM1, ELMOD3, PIK3R5, MFNG, PPP1R3D, VPS39, GHR, SUN2, STAP2, SNX11,
APLP1, SLC22A3, TFIP11, RXRB, ABCA5, ZFP36, ARPC4, ICA1L, ZC2HC1C, ZNF641, NR4A1, TBC1D25, MMP15, ZNF34, GPRC5C, CLN3, PLA2G15, SLITRK3, CLEC2L, STOX1, CTDSP1, MAP4K2, C5AR1, MARS1, LRRTM4,
TM7SF2, TTC7B, KCNMB2, RIT1, C11orf68, CYP19A1, PPTC7, ZNF8, PACS1, PSMD11, ZNF695, CCNT2, C21orf58, PRPF39, TM2D1, WDR4, HES6, ME1, HYAL2, INTS8, DBNDD2, CHCHD3, USP10, SEC14L1, FN1,
BTG1, CALN1, YLPM1, FBXL12, ZNF566, GYPC, EMC1, SMIM7, PRKD3, CPSF1, CCDC88C, PSMC4, C12orf75, ITFG1, NMT1, ZDHHC13, SACM1L, P2RX5, ADORA2B, E2F8, ATN1, KRABD2, ZNF414, FOXK1, LRRC40,
LSM14B, FAM120C, GGA1, SRRD, C19orf12, RIGI, FAM110B, QPCTL, PHLDB1, DOCK1, NUCKS1, NUDCD3, TRAF3, UIMC1, ENG, TRIM39, NUDT12, PORCN, MAGEH1, PAPPA, SIRAL2, ATP23, CYTH2, DUSP4, SLC52A3,
SWT1, TULP3, PNP, IAPP, POLR3B, AUP1, SNAPC2, PSMD9, GDF11, AXIN2, PRMT9, GPATCH4, SMIM29, PI4K2A, EDEM2, DERL2, RNF125, SPOUT1, LSG1, CAMKK2, FNIP2, MTMR14, CCNQ, CHPT1, DNAH3,
ZNF675, PCIF1, ACSS2, ZNF48, SCNN1A, DAAM1, RECQL, RGS9, HMGN5, PDE8B, ZNF33B, TECPR2, PLRG1, ARHGAP23, SLC1A5, SEC31A, ZNF780B, DNAAF2, SLC48A1, OBSL1, CHMP2B, TRIR, VPS13B, UBALD1, SPIN3,
ADAMTS9, H2AC11, SCYL3, NCKIPSD, GLT8D2, ASTN2, FAM149B1, MTFR1L, SEMA3C, UBE2G2, APIP, ZNF805, RSPO4, GSTP1, PAN3, SNX5, HNRNPUL1, TUSC3, CCT4, SS18L1, ZNF766, PRRC1, CAMSAP2, SLC2A3, USP34,
TFAM, MAU2

Decreased expression (318):
NFIA, ADGRL2, MEST, OGA, FUT9, MELK, HEATR5A, SDHAF2, ABHD2, MLLT1, TCERG1, PDE4B, TSPYL1, STXBP1, CDHR3, ANKRD26, LIG1, POR, USP31, C1orf159, SLX4IP, TRMT1L, TYW5, DENND2A, VPS25,
KCNH8, ATL3, B3GALT5, ZFAT, CDK5RAP2, ICMT, MRPS22, MPHOSPH6, ANKS1A, NGLY1, CENPE, IFT81, GCNT4, CFAP20DC, ZHX2, EFCAB14, MYL6B, TNS3, MRPL58, ZC4H2, FBXO28, ECHDC1, CEP70, ZNF195, DDI2,
KPNB1, DDAH1, PDE5A, PIEZO2, SLC35F5, CLNS1A, CEP63, IDS, PLEKHG5, GXYLT2, NSMAF, SLC24A3, SMG9, NDFIP2, QTRT1, EIF4ENIF1, TMEM145, NAP1L3, PGAM5, MTERF3, POLB, CRELD2, SGK3, SNRNP27, ZNF486,
MAP3K2, CA12, IDH3B, VEGFA, SCAP, FTSJ1, INTS9, SH3BGRL2, ERAP1, MXD1, DHODH, MIIP, PDGFD, NDUFAF1, TRIQK, AGBL2, FREM1, NOL4, ANXA3, MPPE1, VPS36, APEX2, MDFI, MBOAT7, CACTIN,
RUSC1, UVSSA, EML2, EED, IFNGR1, NADSYN1, TONSL, COPS8, PRDM5, TP53I11, DGCR6L, RMDN1, ZNF83, ALKBH7, ZNF585A, RRS1, TESMIN, FOXN2, LDAF1, MARCHF8, ASXL1, MIGA2, TSPAN14, SOS2, FAM234B,
ERF, CA5B, PYGO2, B4GALNT4, STAT4, RASGRP1, LRRN2, SHROOM2, EIF4A2, RHOBTB1, IFI27L2, C17orf67, TPRG1, VANGL1, BTN2A1, FRMD6, SHC3, CYP2R1, TMEM101, ZNF586, JAGN1, CCDC97, OVOL2, HTR1F, LECT2,
WDR45, BCL10, SYVN1, COQ4, SERAC1, ZNF573, CAMTA2, EXOSC3, KLHDC10, RBM27, POLDIP2, ASAP3, FAM199X, BACC1, POLR3G, FARSB, CDC14A, ZNHIT3, IGFBP4, RESF1, TEAD2, MRTFB, NAV1, ARHGAP11A, CMTM8,
GCA, GRN, MRPL50, POLA1, ZNF775, SETDB1, KIN, PLCG1, SACK1H, IGFBPL1, CLK2, DUSP11, TRAPPC2L, NR3C2, MTPAP, PRUNE1, EBP, THBS1, TSPAN3, MTA2, TRIP10, BCL2L1, PFKFB3, LEO1, CYC1,
ABR, CISD2, IRF2, SART1, ELL2, PTRHD1, NDUFAF6, UNC13A, EPB41L2, CTNND1, IER3IP1, KCTD20, HDAC7, TRPS1, PJA2, MTA1, SLC7A11, AARSD1, MORN4, NXPE3, MITD1, NCOA7, INTS10, LYRM9, CSTF1,
CMC4, EPB41L4A, CPEB4, TRAPPC9, SEPHS2, SERINC2, SNAPC4, TOPORS, DCP1B, HERPUD1, SAT1, TMEM138, RAB22A, ZNF426, RTN4R, YPEL5, TIPIN, GALNT10, ABTB2, LRATD2, STARD9, BLVRA, IKBKB, PEX10, PPIL1,
AAGAB, TMX4, ALDH6A1, PGM2, GRK2, SAMHD1, PMPCA, CROT, CCDC9, SDAD1, EGLN3, NCOA5, SRRM4, RRAS2, SELENOW, INVS, DDX21, NUDC, MCFD2, CLDN7, KIF11, PKNOX1, EZH2, TCF7L2, REXO2,
SIAH1, ATF7, EPB41L5, ST3GAL3, FAM13A, EVL, HSBP1, DMAP1, R3HDM4, UBL3, NEMP1, FMR1, ALDOA, GOLPH3L, PIGW, MCRS1, MMACHC, PABIR2, BPNT2, CTH, TEX9, CCDC82, DGKB, MCM9, SENP1,
SMIM8, C5orf24, SALL1, CDCA5, SYNGAP1, TMEM237, SLC71A2, ANO10, UBE3A, TMEM256, TSC22D2, CPSF4, BLOC1S4, MRPS14, GPATCH2, CENPK, WNK3, AGAP3

Set: CDC23
cell division cycle 23. The protein encoded by this gene shares strong similarity with Saccharomyces cerevisiae Cdc23, a protein essential for cell cycle progression through the G2/M transition. This protein is a component of anaphase-promoting complex (APC), which is composed of eight protein subunits and highly conserved in eukaryotic cells. APC catalyzes the formation of cyclin B-ubiquitin conjugate that is responsible for the ubiquitin-mediated proteolysis of B-type cyclins. This protein and 3 other members of the APC complex contain the TPR (tetratricopeptide repeat), a protein domain important for protein-protein interaction. [provided by RefSeq, Jul 2008] (NCBI Entrez Gene Database, 8697)
